Organism: Homo sapiens
Source: Enrichr library LINCS L1000 Chem Pert
Set type: genes differentially expressed after treatment with a drug or compound
Resource: https://clue.io/

Up-regulated or higher (70):
GREM1, GRB7, PHKB, IGFBP7, PFKM, IGF2BP2, PRKAR1A, CHMP5, TSPAN6, IGFBP2, CAPN2, TMBIM6, SDC2, SRPX2, CD46, SERPINE2, PLS3, WDTC1, VIM, TMSB15A, MAPK1, LOC100272216, PRKAR2B, OAT, NMU,
TUSC3, ALDH1A3, TPGS2, CHN2, LYN, HADHA, STAT1, ATP6AP2, TMEM158, COL1A2, BPIFA1, GSDMB, CALD1, IL13RA1, PLAT, SCG5, SORD, PAPSS1, FKBP1A, F3, PHLDA2, NT5E, PGK1, TGFA, CEACAM6,
UCHL1, THBS2, SEPTIN2, RFX5, TREM1, RAMP1, MXRA7, SKP1, DCAF6, PSPH, CFB, CHN1, KCNS3, SEL1L3, CCND2, EPCAM, P4HB, THBS1, STEAP1, FKBP1B

Down-regulated or lower (125):
APPBP2, ARID4B, ASF1A, ATF3, AURKA, BAG3, BAG5, BAMBI, BEX1, BHLHE40, BLCAP, C1QA, CA12, CCNF, CDC25A, CDC25B, CDC42EP4, CDKN1B, CEBPA, CLU, COIL, CX3CR1, CXCL14, DBF4, DDIT4,
DDX28, DNAJB1, DUSP1, DUSP4, DYRK2, EFNA1, EIF5, ERBB4, F2RL1, FASTKD5, FGFR2, FLRT3, FZD7, GABPB1, GATA3, GLIPR1, GSPT2, GTF2B, HAS2, HLF, HMOX1, ID1, ID2, ID3, IER2,
IER3, IGFBP4, IGL, JADE2, JUNB, KLF4, KRT7, KYNU, LTF, LXN, MAFF, MAT2A, MCL1, MCM10, MED13, MMP7, MYC, NET1, NFIL3, NFKBIA, NOP56, NRIP1, NUP62, NXT1, PCF11,
PDZK1, PER2, PFKFB3, PIK3C2B, PIK3R1, PLAC8, PLK2, PPM1B, PPM1D, PPP2R1B, PTGER4, PTPRO, RBM15, RHOB, RPP38, RRS1, RXRA, S100A8, SAMSN1, SCAF8, SCGB1D2, SCGB2A2, SESN1, SGK1, SIK1,
SLC30A1, SLC61A1, SMG8, SOX4, SPEN, SUV39H1, TASOR2, TBP, TCF7L2, TFAP2A, TFAP2C, TFF1, TGIF1, TIPARP, TNFRSF1A, TRPS1, TSKU, UMPS, USP1, USP3, WDR43, XBP1, YTHDF1, ZFP36, ZFP36L2

Gene list: LJP006 MCF7 3H-AZD-5438-10
